Organism: Homo sapiens
Source: Enrichr library RummaGEO DrugPerturbations 2025
Set type: genes differentially expressed after treatment with a drug or compound
Resource: https://rummageo.com/

Up-regulated or higher (1116):
AACS, AAMDC, AASDH, ABAT, ABCA7, ABCB8, ABCB9, ABCC2, ABCC5, ABCD3, ABHD11, ABHD3, ABHD4, ABI1, ACAA1, ACACB, ACAD8, ACADSB, ACER2, ACSF2, ACSL3, ACSS2, ACVR1C, ACVR2A, ADAT1,
ADCK5, ADCY4, ADD3, ADI1, ADIPOR2, ADPRM, AFF4, AGAP5, AGAP9, AGFG2, AHCYL2, AK6, AKAP17A, AKAP8L, AKTIP, ALDH6A1, ALDH8A1, ALDH9A1, AMACR, AMFR, AMIGO3, AMY2B, ANGEL2, ANKH, ANKHD1-EIF4EBP3,
ANKRA2, ANKRD10, ANKRD13A, ANKRD13D, ANKRD46, ANKRD49, ANKRD50, ANKZF1, AP3B2, AP3M2, AP3S2, APLF, APLP2, APOLD1, ARHGAP12, ARHGEF12, ARID2, ARIH1, ARK2N, ARL13B, ARL15, ARL6IP1, ARL6IP6, ARRDC3, ARRDC4,
ARSD, ASAH1, ASB16, ASF1B, ASL, ASMTL, ATAD2, ATF4, ATG2A, ATOSA, ATP10D, ATP11B, ATP1B1, ATP2B1, ATP6V1A, ATP6V1B2, AZIN2, B4GALT4, BAIAP2, BAMBI, BBS7, BCAP29, BCDIN3D, BCL11B, BCL2L11,
BCLAF3, BCO2, BCORL1, BICDL1, BIRC2, BLOC1S2, BMP2K, BMPR2, BNIP3L, BPHL, BRCA2, BRD2, BRD8, BRIP1, BSDC1, BSN, BTG2, C10orf143, C1orf198, C1orf52, C1orf74, C21orf58, C21orf91, C2CD3, C2orf68,
C2orf92, C6orf120, C6orf62, C6orf89, CACFD1, CADPS, CALM1, CAPN5, CAPRIN2, CARD8, CARHSP1, CASP8AP2, CASP9, CATSPER3, CBFA2T2, CBX5, CBY1, CCDC134, CCDC146, CCDC150, CCDC17, CCDC39, CCDC82, CCNDBP1, CCNE2,
CCNG1, CCNL1, CCNL2, CCS, CCSAP, CD46, CD59, CDC6, CDCA2, CDCA5, CDH24, CDK19, CDKL5, CDKN2D, CDPF1, CEL, CELF1, CELSR2, CEMIP2, CENPN, CEP164, CEP55, CEP63, CERT1, CFAP43,
CFAP44, CFAP70, CGGBP1, CHCHD7, CHMP7, CHTF8, CIC, CIRBP, CKAP2, CKS1B, CLASP1, CLCN3, CLCN5, CLIP3, CLSPN, CMTM6, CNNM4, CNOT4, COG2, COLQ, COPS8, COQ10A, CPEB4, CPLANE1, CPT2,
CREBRF, CRISPLD2, CRY1, CRY2, CRYBG3, CRYGS, CSMD3, CSNK1G1, CSRNP2, CTNNB1, CTR9, CTSK, CTSV, CXCR1, CYB561A3, CYB5D2, CYB5R1, CYP20A1, CYRIA, CYTH1, CYTH2, D2HGDH, DAAM1, DAG1, DALRD3,
DCBLD2, DCP2, DCUN1D2, DCXR, DDB2, DDX5, DDX52, DELE1, DESI2, DGAT1, DGCR2, DGKQ, DHDDS, DHFR, DIAPH3, DIPK1B, DISP3, DLST, DMPK, DMTF1, DMXL1, DNAH10, DNAJB4, DNAJC1, DNAJC9,
DNASE1, DNHD1, DNM2, DOK4, DONSON, DOP1A, DPYSL3, DRP2, DSCAM, DSE, DUSP12, DUSP18, DUSP5, DUSP6, DYNLL1, DYNLL2, DYNLT1, DYNLT3, DZIP3, ECE1, EEIG1, EFNA4, EFNB1, EFR3B, EGFL7,
EGR1, EHD4, EIF1, EIF4A3, EIF4EBP2, EIF5A2, ELAC1, ELL2, ENDOD1, ENGASE, ENTPD4, EPHB3, EPHB4, EPHX1, ERCC6, ERMARD, ERRFI1, ESAM, ESCO2, ESRRB, ETS1, ETV5, EVI5L, EXO1, EXOC8,
F11R, FAHD2B, FAM120AOS, FAM120B, FAM120C, FAM13B, FAM149B1, FAM161B, FAM177A1, FAM193B, FAM219A, FAM222A, FAM229A, FAM234A, FAM53C, FAM76B, FAM91A1, FANCM, FARP2, FBH1, FBN1, FBXO10, FBXO33, FBXO38, FBXO48,
FCHSD1, FDXR, FGD6, FGFR1, FGFR1OP2, FGFR3, FHIP1B, FIGNL1, FLCN, FN3KRP, FOS, FOSB, FPGT-TNNI3K, FRRS1, FRYL, FSTL1, FSTL3, FTL, FYN, FYRD1, FZD5, FZD7, GABARAPL2, GABRR2, GADD45B,
GAK, GALNT10, GAREM1, GARRE1, GBA2, GCC1, GCLC, GCNA, GDI1, GDPD5, GFOD1, GFPT2, GGH, GGNBP2, GGPS1, GINS4, GLCCI1, GLCE, GLE1, GLG1, GLS2, GNG7, GOLGA6L9, GOLGA8M, GOLGB1,
GON4L, GP1BA, GPAM, GPATCH2L, GPC2, GPHRB, GPR137B, GPR75-ASB3, GPR83, GPRASP2, GPS2, GRHL1, GSK3B, GSKIP, GSTCD, GTF2B, GTF3C1, GXYLT1, H1-0, H1-2, H2AC6, H2BC12, H2BC21, H3-3B, H6PD,
HABP4, HACD2, HAUS3, HAUS4, HBP1, HDAC5, HEATR5A, HECTD4, HELQ, HELZ2, HERC4, HEXD, HEXIM1, HEYL, HIF1AN, HINT2, HLA-E, HMCES, HMGB2, HMGCL, HMGCR, HOXA10, HOXA9, HPCAL4, HPS5,
HSDL1, HSPA2, HYCC1, IBA57, IDI1, IER5, IFFO2, IFRD1, IFT80, IGF2R, IGIP, IL13, IL6ST, ILRUN, IMPA1, IMPDH2, ING1, ING4, INKA2, INPP5F, IPO13, IQCN, IQGAP1, IRF7, IRF9,
ISOC1, ISY1-RAB43, ITIH4, ITSN1, IZUMO4, JAG2, JAK1, JMJD7, JMJD7-PLA2G4B, JUP, KANK2, KANSL2, KCNC3, KCNH7, KCTD21, KCTD5, KCTD9, KDM3A, KDM4B, KIAA0513, KIAA1191, KIAA1671, KIDINS220, KIF1B, KIF3A,
KIF5B, KIFC2, KLC1, KLHL12, KLHL20, KLHL25, KLHL7, KNL1, KRABD5, KRCC1, KRTCAP3, LCOR, LEMD3, LENG8, LEPROT, LFNG, LLGL2, LMBR1, LMBR1L, LMO4, LMTK2, LNPK, LNX2, LPCAT3, LPP,
LRCH3, LRCH4, LRRC28, LRRC37A3, LRRC39, LRRFIP2, LTA4H, LUC7L, LUZP1, LYRM9, LYSMD4, LZTS1, LZTS3, MADD, MAFG, MALT1, MAN2A1, MAN2B2, MANBA, MAP1LC3B, MAP2K1, MAP3K7, MAPK8, MAPK8IP2, MAPK8IP3,
MAPKBP1, MAPRE2, MARK3, MASP2, MAST2, MASTL, MBD4, MC1R, MCL1, MCM8, MCOLN1, MED13, MED15, MEGF6, MEGF9, MEPCE, METAP1, METAP2, METTL25B, MGAM, MGAM2, MGAT4A, MIA3, MICALL2, MIGA2,
MITD1, MKNK2, MKRN2, MMAB, MMGT1, MNMIP1, MOB3B, MON2, MORC2, MORC3, MOSPD1, MOSPD2, MPC1, MPHOSPH9, MPV17L2, MRNIP, MSX2, MT1E, MT1G, MT1X, MT2A, MTMR10, MTMR3, MTRES1, MUC20,
MVK, MVP, MXD1, MXD4, MYBL1, MYH15, MYORG, NABP1, NADSYN1, NAGK, NANS, NBPF12, NCAM2, NCAPG, NCEH1, NCOA1, NCOA3, NDEL1, NDST2, NEDD1, NEK1, NEK9, NFE2L1, NFKB2, NIT1,
NKD1, NLGN2, NLK, NLRP4, NMNAT1, NMT2, NPC1, NPHP3, NPL, NQO2, NR1H3, NRBP1, NRBP2, NRF1, NSG2, NUFIP2, NUTM2D, NXF1, OAT, OCEL1, ODF2, OGA, OGDH, ORC6, ORMDL1,
OS9, OSBPL7, OSGIN1, OSTM1, OTUD3, OTUD7B, PABPC1, PACRGL, PAIP2B, PAPSS2, PAQR3, PAQR6, PARD6G, PAXBP1, PBXIP1, PCBP3, PCDHB12, PCK2, PCMTD1, PCNA, PCNX4, PCYOX1, PCYOX1L, PCYT1A, PDE1B,
PDE6D, PDLIM5, PDLIM7, PDPK1, PEAK1, PELI1, PEX39, PGBD1, PGM3, PHF20L1, PHF24, PHKG2, PICALM, PIDD1, PIK3C2A, PILRB, PITHD1, PITRM1, PKN2, PLAGL1, PLCD3, PLCG2, PLD2, PLEKHM1, PLEKHO2,
PLGLB1, PLGRKT, PLXNA3, PMM1, PNPLA2, PNPLA8, PNRC2, PODXL, POLE, POLG2, POLGARF, POLH, POLK, POLR2A, POLR3GL, POPDC2, PPFIA1, PPM1B, PPM1K, PPM1L, PPP1R13B, PPP1R15A, PPP1R15B, PPP1R2, PPP6R3,
PRDM2, PRKAG1, PRKCA, PRKD2, PRKRIP1, PSEN1, PSIP1, PSMC3IP, PTAR1, PTER, PTGES2, PTPN1, PTPRA, PTTG1, PYGB, PYGO2, QSOX1, RAB11FIP1, RAB12, RAB2B, RAB5B, RAB8B, RABGAP1, RABGEF1, RABGGTB,
RAD17, RAD54B, RALGAPA1, RALGPS1, RALY, RANBP10, RANBP9, RAP2A, RAP2B, RAPGEF2, RAPGEFL1, RAPSN, RB1CC1, RBBP5, RBBP6, RBM15, RBM5, RBM8A, RC3H1, RC3H2, RCBTB2, RECK, RECQL, REELD1, RETREG3,
RETSAT, RFPL4A, RFX3, RGS2, RHBDD2, RHOB, RIC1, RICTOR, RIDA, RIMS3, RIPK1, RND1, RNF138, RNF141, RNF146, RNF19A, RNF19B, RNGTT, RPS6KA2, RRM2, RSAD1, RSAD2, RSPH3, RSRC2, RSRP1,
RTL10, RTL5, RTN3, RWDD2B, RXYLT1, RYBP, S100A1, S100A13, SAMD8, SAP130, SARAF, SATB1, SAXO4, SC5D, SCFD1, SCG5, SCML1, SCPEP1, SCRT1, SCYL2, SCYL3, SDCBP, SECISBP2L, SEMA4F, SEMA6C,
SENP2, SENP5, SEPSECS, SERINC5, SERPINB9, SERPINC1, SERPINI1, SERTAD1, SESN1, SESN2, SESN3, SFTPA2, SFXN5, SGK1, SGTB, SH3GL2, SIK2, SIKE1, SIN3B, SIRAL1, SIRT1, SIRT3, SKIC2, SKP1, SLC12A1,
SLC12A2, SLC15A2, SLC25A3, SLC25A44, SLC26A6, SLC26A7, SLC2A13, SLC30A1, SLC30A3, SLC35A5, SLC35F5, SLC38A1, SLC38A3, SLC44A2, SLC4A8, SLC66A3, SLC6A13, SLC6A8, SLC8B1, SLC9A1, SLFN5, SLU7, SMIM14, SMIM29, SMOX,
SMPD1, SMPD3, SMTN, SND1, SNORC, SNPH, SNRNP70, SNX1, SNX15, SNX19, SNX29, SNX5, SOCS3, SORBS1, SOS1, SOX13, SP8, SPAG9, SPATA31F1, SPG7, SPIDR, SPRING1, SPTAN1, SPTLC1, SRD5A2,
SRGAP2, SRR, SRSF5, SRSF6, SRXN1, SS18, STARD4, STARD9, STAT2, STAT3, STAU2, STIL, STIM2, STIMATE-MUSTN1, STK17A, STK17B, STK24, STK38, STK38L, STK40, STOX1, STRADA, STRIP2, STRN, STX3,
STX5, STXBP1, SUCO, SUFU, SUGP1, SUGT1, SUN1, SUOX, SWI5, SYCP2, SYNJ1, SYNM, SYP, SZT2, TACC1, TAF12, TAF15, TAF9, TAOK2, TARS3, TAX1BP3, TBC1D16, TBC1D20, TBC1D3L, TBC1D7,
TBCK, TBX19, TCAF1, TCF25, TECPR2, TEDC2, TELO2, TENT4B, TENT5C, TESK2, TG, THAP6, THAP9, THEM4, THUMPD1, TIGAR, TIGD3, TIGD6, TINF2, TIPARP, TK1, TKFC, TLN2, TM7SF2, TMED7-TICAM2,
TMEM128, TMEM169, TMEM175, TMEM184B, TMEM184C, TMEM187, TMEM242, TMEM269, TMEM50B, TMEM59, TMEM81, TMEM91, TMPRSS5, TMTC3, TNFAIP1, TNFRSF10D, TNFSF9, TNKS, TNKS2, TNRC6B, TOM1L2, TOR1AIP2, TOR1B, TP53INP1, TPH1,
TPPP, TPRN, TRA2A, TRA2B, TRAFD1, TRAIP, TRAK2, TRAPPC10, TRAPPC11, TRAPPC14, TRAPPC6B, TREX1, TRIM23, TRIM3, TRIM33, TRIM36, TRIM37, TRIM38, TRIM4, TRIM62, TRIM66, TRPC5OS, TRPV1, TSC1, TSC22D2,
TSC22D3, TSGA10, TSPAN13, TSPYL2, TSTD1, TTBK2, TTC14, TTC21B, TTC31, TTPAL, TUBB3, TUBB4B, TUBE1, TUBGCP6, TUFT1, TULP3, TWSG1, TXK, TXNIP, TYW1B, UBE2D1, UBE2H, UBR3, UBR4, UBXN7,
UGT8, ULBP2, ULK1, UNC119, UNC5CL, USB1, USP38, USP47, USP49, USP9X, VAMP1, VASN, VCL, VDAC2, VIPR1, VMAC, VPS13B, VPS37A, VPS39, VPS8, VSIG2, VWA5A, WASHC4, WBP1, WDCP,
WDR19, WDR26, WDR27, WDR31, WDR37, WDR44, WDR47, WDR7, WDR91, WSB1, XPC, XPNPEP3, XPR1, ZC3H10, ZC3H13, ZCCHC14, ZCCHC17, ZCCHC24, ZDHHC7, ZFP36, ZFYVE16, ZFYVE27, ZKSCAN2, ZKSCAN5, ZMAT1,
ZMYM1, ZNF10, ZNF100, ZNF117, ZNF160, ZNF18, ZNF211, ZNF23, ZNF24, ZNF251, ZNF280C, ZNF322, ZNF324, ZNF333, ZNF445, ZNF451, ZNF461, ZNF510, ZNF517, ZNF519, ZNF596, ZNF680, ZNF687, ZNF697, ZNF699,
ZNF703, ZNF707, ZNF714, ZNF721, ZNF738, ZNF75D, ZNF846, ZNF85, ZNF888, ZRANB1, ZSCAN30, ZSCAN32, ZSWIM6, ZSWIM8, ZUP1, ZYG11B

Down-regulated or lower (1430):
AARS1, AATF, ABCA1, ABCB10, ABCE1, ABCF2, ACAD9, ACAP1, ACOD1, ACOT11, ACP3, ACSL4, ACSL5, ACSM3, ACTRT3, ACVR2B, ADAP1, ADCY7, ADCY8, ADD2, ADGRA2, ADGRE5, ADGRG5, ADNP, ADORA2B,
ADPRH, ADSL, ADSS2, AEN, AGAP3, AGMAT, AGO2, AGO4, AGPAT3, AGPAT5, AGTRAP, AHRR, AHSA1, AIRIM, AK2, AKAP1, AKNA, AKT3, ALDH18A1, ALDH1B1, ALG3, ALKBH2, ALKBH8, ALYREF, AMER1,
AMPD2, ANAPC13, ANKLE1, ANKRD13B, ANKRD18B, ANKRD22, ANKRD27, ANKRD28, ANKRD55, ANP32A, ANP32B, ANP32E, ANTXR2, AP1S3, APBA1, APBB1, APBB1IP, APEX1, APOBR, APOL4, ARHGAP10, ARHGAP25, ARHGAP30, ARHGAP45, ARHGAP9,
ARHGEF10, ARHGEF10L, ARHGEF39, ARHGEF40, ARHGEF6, ARL6IP5, ARMC6, ARMH1, ARRB1, ARTN, ASB2, ASIC1, ASPNAT, ASXL1, ATIC, ATL3, ATN1, ATP10A, ATP2B4, ATXN1, ATXN7L1, AVEN, B3GNT5, B3GNT7, B4GALT2,
B4GALT5, B4GAT1, BATF, BATF3, BCAT1, BCCIP, BCL11A, BCL2, BCL2L1, BCL7A, BEGAIN, BEND3, BEX2, BFAR, BHLHE40, BIN2, BIVM, BLTP2, BLTP3A, BMAL2, BMF, BOD1, BRIX1, BTF3L4, BTK,
BTN2A2, BTN3A1, BTN3A2, BTN3A3, BUB1B, BYSL, C11orf21, C19orf44, C1GALT1C1, C1orf162, C2CD2, C2orf72, C8orf33, C9orf72, C9orf78, CA7, CABLES1, CACNA2D3, CACNA2D4, CALHM2, CAMKK1, CARD10, CARD6, CARD9, CARNMT1,
CBFA2T3, CBX6, CCDC106, CCDC125, CCDC191, CCDC78, CCDC86, CCDC88C, CCM2, CCN3, CCND2, CCR1, CCR2, CCR5, CCR6, CCT6A, CD163L1, CD180, CD1D, CD244, CD276, CD300A, CD300C, CD300LF, CD302,
CD33, CD36, CD44, CD70, CD72, CD84, CDC42EP3, CDK20, CDK4, CDK6, CEBPA, CEBPG, CEBPZOS, CELF2, CEP41, CERKL, CERS2, CFAP298, CFAP97, CFLAR, CGREF1, CHCHD4, CHD3, CHD7, CHML,
CHORDC1, CHRAC1, CHST11, CHST14, CHST4, CIBAR1, CIDEB, CIITA, CIPC, CISD3, CLASP1, CLCF1, CLCN4, CLEC12A, CLEC2D, CLMB, CLN3, CLOCK, CLPP, CLPX, CLSTN1, CLTCL1, CMTM3, CNBP, CNDP2,
CNOT6L, CNPY3, CNTRL, COA4, COA6, COA7, COL24A1, COL8A2, COLGALT1, COLGALT2, COMMD3-BMI1, COQ8A, CPT1A, CRACR2A, CREB3L2, CRYBG1, CSF1R, CSF3R, CSK, CSPG4, CTDSP1, CTPS1, CTPS2, CTSG, CTSZ,
CUEDC1, CUL1, CUTC, CXCR2, CXCR3, CXCR4, CXXC5, CYB561, CYB5D1, CYBC1, CYP1B1, CYSLTR1, CYTH4, CYTIP, DARS1, DARS2, DBN1, DBNDD1, DBNDD2, DCAF16, DCAF4, DCTD, DCTPP1, DCUN1D5, DDN,
DDX10, DDX18, DDX27, DDX39A, DDX51, DDX56, DEAF1, DEF6, DENND1B, DENND2D, DENND3, DEPDC5, DEPTOR, DERL3, DFFA, DFFB, DGKG, DHODH, DHRS9, DHX15, DHX33, DHX37, DIPK1C, DIRAS1, DIS3L,
DIXDC1, DKC1, DLG1, DLX1, DNAAF5, DNAJC17, DNAJC2, DNAJC5, DNAJC7, DNMT3A, DNPEP, DOCK10, DOK2, DOK3, DPAGT1, DPH2, DPH6, DTX3L, DTX4, DUSP3, DYRK2, EARS2, ECD, ECPAS, EDEM3,
EEF1AKMT3, EEF1AKMT4, EIF3A, EIF3B, EIF4E, EIF4EBP1, ELAC2, EMB, EMG1, EMILIN2, EMP2, ENG, ENPP6, ENTPD6, ENTR1, ENTREP3, EPB41L3, EPHA1, EPS8L2, ERLIN1, ERLIN2, ETS2, ETV6, EXD2, EXOSC2,
EXOSC5, EXOSC7, F2RL3, FADS2, FAIM, FAM107B, FAM20B, FAM216A, FAM32A, FAM53B, FARSA, FBXO4, FBXO41, FBXO6, FCGR1A, FCGR2A, FCHO1, FCHSD2, FCSK, FERMT3, FES, FGD3, FGL2, FGR, FKBP4,
FLOT2, FMNL1, FN1, FNDC3B, FOSL1, FOSL2, FOXJ3, FOXK2, FOXN3, FRY, FTSJ1, FTSJ3, FUBP1, FURIN, FUT4, FUT7, FXN, FYCO1, GAB2, GALNT6, GAPT, GAR1, GART, GASK1B, GATA2,
GCNT1, GEMIN4, GEMIN8, GGT5, GHDC, GIMAP6, GINS1, GLIPR1, GMPS, GNA13, GNA15, GNL3, GNL3L, GOLGA8Q, GPANK1, GPATCH4, GPD2, GPR132, GPR141, GPR160, GPR183, GPR35, GPR85, GPSM3, GPT2,
GRAMD1B, GRAMD4, GRAP, GRK6, GRWD1, GSAP, GSPT1, GTF2H1, GTF2I, GTF3C6, GTPBP4, GYPC, HACD3, HAL, HAPLN4, HCK, HDAC2, HDAC4, HDAC7, HDDC2, HDGF, HEATR1, HEATR3, HHIPL1, HIPK2,
HIVEP3, HM13, HNRNPA3, HNRNPDL, HNRNPF, HNRNPH3, HNRNPR, HOMER3, HOOK2, HORMAD1, HOXC11, HPDL, HPS4, HRAS, HRH2, HSBP1L1, HSD3B7, HSH2D, HSPA6, HTR7, HTRA2, HVCN1, IARS1, ICAM2, IFNAR1,
IFNGR2, IFRD2, IGF2BP1, IGF2BP2, IGFBP4, IKBKE, IKZF1, IKZF4, IL12A, IL15RA, IL16, IL17RA, IL1RN, IL27RA, IL2RA, IL31RA, IL4R, IL6R, IL7R, IMP4, INAVA, INHBA, INO80, INO80D, INPPL1,
INTS10, INTS13, INTS14, INTS3, IPCEF1, IPO8, IQCE, IQGAP2, IRAG2, IRAK1, IRAK3, IRF2, IRF2BP2, IRF5, IRF8, IRX3, ITGA4, ITGA5, ITGAL, ITGB7, ITPKB, ITPR3, JADE1, JADE2, JAML,
JMJD4, JMJD6, JPT2, KANK1, KAT2A, KAZN, KBTBD11, KCNA3, KCNAB2, KCNE5, KCNH4, KCNH8, KCNK10, KCNK17, KCNK5, KCNK6, KCNN4, KCTD15, KDM5B, KDM6B, KIAA0930, KIF17, KIF21B, KIF2A, KIT,
KLF1, KLF11, KLF13, KLF16, KLHL42, KMT5B, KNOP1, KPNB1, KRABD3, KRI1, KYNU, L3MBTL3, LACC1, LAIR1, LARP1, LARS1, LCP2, LDHA, LDLRAD4, LEPROTL1, LGALS12, LGALS9, LILRA1, LILRA2, LILRB4,
LIMD2, LMNB1, LMO2, LPAR1, LPAR4, LPAR5, LPCAT1, LPXN, LRG1, LRIG3, LRP5, LRP8, LRRC34, LRRC41, LRRC59, LRRC8C, LRRC8D, LRRK1, LSM11, LTBR, LTV1, LYAR, LYSMD2, LZIC, LZTR1,
LZTS2, MACROH2A1, MACROH2A2, MAGOHB, MAK16, MANEAL, MAP3K20, MAP3K5, MAP4K1, MAPK12, MAPKAPK3, MARCHF8, MARCHF9, MARVELD1, MATK, MCAT, MCEMP1, MCM3, MCM4, MCM6, MCM7, MCM9, MCMBP, MCRIP2, MDFIC,
MDN1, MED12, MED22, MEF2D, MEIOB, MEST, METAP1D, METTL1, METTL16, METTL21A, METTL2B, METTL8, MEX3A, MFNG, MFSD1, MGA, MGLL, MGST1, MGST2, MICAL1, MICAL2, MIDEAS, MIF4GD, MIIP, MILR1,
MIURF, MIX23, MLH3, MLKL, MLLT10, MLLT6, MLST8, MMACHC, MMP14, MOB3A, MOGAT3, MPEG1, MPP3, MPPED1, MPV17L, MPZL1, MPZL2, MPZL3, MRAS, MRM1, MRPL15, MRPL17, MRPL19, MRPL3, MRPL33,
MRPL36, MRPS16, MRPS35, MRPS7, MRTO4, MS4A3, MS4A4A, MS4A6A, MS4A7, MSANTD3, MSTO1, MTA2, MTA3, MTCL2, MTDH, MTFP1, MTHFD1, MTHFD1L, MTMR1, MTMR2, MTSS2, MTURN, MUSK, MVB12B, MXI1,
MYADM, MYB, MYBBP1A, MYBPH, MYC, MYO1G, MYO7A, NAA15, NAA20, NAA25, NAA50, NAIP, NANOS3, NAT10, NAT14, NAV3, NBPF8, NCF2, NCF4, NCOA3, NCOA6, NCR3LG1, NCS1, NDC1, NDST1,
NEK6, NFATC2, NFE2, NFIX, NICN1, NIFK, NIP7, NIPAL2, NLE1, NLN, NLRC3, NLRC5, NLRP2, NME4, NME6, NMRAL1, NMUR1, NOC3L, NOD2, NOL10, NOL4L, NOL6, NOLC1, NOP14, NOP16,
NOP2, NOTUM, NR1D1, NR1D2, NR2C2AP, NR2F6, NRAS, NRG4, NRROS, NSD1, NSMAF, NTMT1, NTPCR, NTSR1, NUAK1, NUDT3, NUP62, NUP88, NXF3, NXT1, OAF, OBSL1, OCSTAMP, OFD1, OPN3,
ORAI2, ORC5, OTUD4, OTUD6B, OTULINL, P2RX1, P2RX5, P2RY2, P2RY6, P2RY8, PA2G4, PAICS, PAK1IP1, PALD1, PALM2AKAP2, PALS2, PAQR7, PARPBP, PARVG, PATZ1, PBDC1, PBX2, PCDHA6, PCGF6, PDCD11,
PDCD2, PDCD4, PDCL3, PDE4A, PDE4DIP, PDLIM2, PDP2, PDPK1, PEAK3, PECAM1, PES1, PEX5, PFAS, PFKP, PGAP4, PHACTR3, PHF10, PHF11, PHF19, PHF2, PHF23, PHLDA3, PICK1, PIGB, PIGBOS1,
PIGO, PIK3AP1, PIK3CB, PIK3R5, PIP4K2B, PITPNC1, PITPNM2, PKD1L3, PKIB, PKN3, PLA2R1, PLAC8, PLCB2, PLCXD1, PLD6, PLEK, PLEKHA2, PLEKHG3, PLEKHO1, PLIN4, PLOD3, PLP2, PLPPR3, PLXNB1, PLXND1,
PM20D2, PMM2, PNKD, PNO1, PNPT1, PODXL2, POGK, POGLUT3, POLD3, POLR1A, POLR1B, POLR1E, POLR1G, POLR3D, POLR3H, PON2, POU2F2, POU6F1, PPAN-P2RY11, PPARGC1B, PPIF, PPIL1, PPM1G, PPP1R9B, PPP4R1,
PPRC1, PRDM1, PRDM10, PRDM13, PRDM15, PREB, PRELID2, PRG2, PRKACB, PRKCD, PRLR, PRMT3, PRMT5, PRR33, PRR5, PRR5L, PSMG1, PSMG4, PSPC1, PSTPIP1, PSTPIP2, PTAFR, PTGER2, PTGER4, PTGFRN,
PTGIR, PTK2B, PTPN14, PTPN22, PTPN3, PTPN6, PTPN7, PTPN9, PTPRA, PTPRE, PTPRJ, PTRH2, PUM3, PUS1, PUS7, PVR, PWP1, PXK, PXMP2, PYCR1, PYCR3, PYDC1, QTGAL, QTRT2, RAB27A,
RAB27B, RAB29, RAB31, RAB33A, RAB34, RAB37, RAB3D, RAB7B, RABEPK, RABL3, RAD23B, RAD51D, RANGAP1, RANGRF, RAP1GAP, RARA, RARG, RASA4, RASAL3, RASGRP2, RASSF1, RASSF2, RASSF3, RASSF4, RBM12,
RBM12B, RBM41, RBMS1, RBMX, RBMXL1, RCAN1, RCC1, RCC2, RCN1, RCSD1, RDH14, REEP3, REPIN1, REXO4, RFC3, RFLNB, RFX5, RFXAP, RGS14, RGS16, RGS18, RHOH, RHOU, RILPL2, RIN1,
RIN3, RINL, RIOX2, RIPOR1, RNASE6, RNASEH2B, RNASET2, RNF125, RNF144A, RNF167, RNF175, RNF24, RNF44, RNF7, RPE, RPF2, RPIA, RPL7L1, RPP40, RPUSD3, RRP12, RRP1B, RRP7A, RRP9, RRS1,
RSKR, RSL1D1, RUNX2, RUNX3, RXFP1, RXRA, SACK1G, SAMD1, SAMD10, SAMHD1, SASH3, SCAMP1, SCARB1, SCIMP, SCMH1, SCO1, SDC2, SDF2L1, SEL1L3, SELENOI, SELPLG, SEMA4A, SEMA4C, SEMA4D, SEMA6B,
SENP3, SENP6, SENP7, SEPHS1, SEPSECS, SERBP1, SERF1A, SERPINB2, SERPINB8, SERPINH1, SET, SETD5, SETD7, SETDB2, SF3A3, SF3B3, SFMBT1, SFMBT2, SFT2D2, SFXN3, SFXN4, SGK3, SH3BP1, SH3BP2, SH3TC1,
SHISA7, SHLD2, SHPRH, SIGLEC12, SIGLEC5, SIGLEC6, SIGLEC7, SINHCAF, SIRPA, SIRPB1, SIRPB2, SLA2, SLAMF8, SLC10A7, SLC12A7, SLC15A3, SLC15A4, SLC17A9, SLC19A1, SLC1A3, SLC1A4, SLC22A15, SLC22A16, SLC22A5, SLC25A13,
SLC25A15, SLC25A19, SLC25A29, SLC25A32, SLC25A37, SLC25A43, SLC27A2, SLC27A3, SLC28A3, SLC29A1, SLC2A3, SLC2A5, SLC35B2, SLC35B4, SLC35C1, SLC35E1, SLC38A1, SLC38A5, SLC38A7, SLC39A1, SLC39A14, SLC39A3, SLC43A1, SLC43A3, SLC45A3,
SLC5A6, SLC66A1, SLC7A1, SLC7A11, SLC7A5, SLC7A6, SLC7A8, SLC9B2, SLCO4A1, SLITRK4, SLPI, SLTM, SMAD6, SMARCAD1, SMARCAL1, SMARCC1, SMG7, SMIM11, SMIM15, SMIM3, SMIM44, SMKR1, SMYD5, SNAPC5, SNRNP40,
SNRPD2, SNU13, SNUPN, SNX10, SNX20, SORD, SOX12, SOX4, SPART, SPECC1, SPG21, SPI1, SPIN4, SPINT1, SPNS1, SPNS3, SPON2, SPRYD4, SPTLC2, SRC, SRGN, SRMS, SRPRB, SRRD, SRSF1,
SRSF3, SRSF7, SRSF8, SSRP1, ST14, ST3GAL1, ST3GAL3, ST3GAL4, ST6GAL1, ST6GALNAC6, ST8SIA4, STAT6, STBD1, STC2, STEAP3, STING1, STOML2, STOX2, STX10, SUPV3L1, SURF6, SUSD1, SUSD3, SV2B, SVIL,
SYK, SYNCRIP, SYNE3, SYNGAP1, SYNGR1, SYNGR3, SYNJ2, SYPL1, SYTL1, TACR1, TADA1, TANGO6, TARBP1, TASL, TATDN2, TBC1D14, TBKBP1, TBL1X, TBL1XR1, TCERG1, TCF12, TCF23, TCF7L2, TCOF1, TDP1,
TDRD7, TEC, TENT5A, TET3, TEX10, TFAP4, TFB2M, TFEB, TFEC, TFR2, TFRC, TGIF1, TGIF2, TGM5, THAP11, THAP4, THBD, THBS4, THEM6, THRA, TIFAB, TIGD5, TIMCC, TIMM44, TIMM50,
TIMM8A, TIMM9, TLCD3A, TLR1, TLR2, TLR4, TMBIM4, TMC6, TMC8, TMED10, TMED8, TMEM102, TMEM109, TMEM121B, TMEM167A, TMEM229B, TMEM233, TMEM268, TMEM33, TMEM43, TMEM97, TMPO, TMT1B, TMTC4, TNFAIP3,
TNFRSF10A, TNFRSF14, TNFRSF1A, TNFRSF1B, TNFSF13, TNFSF13B, TNFSF14, TNPO2, TNS1, TNS3, TOE1, TOMM20, TOMM34, TOMM40, TOP1MT, TOR1AIP1, TP53RK, TPM4, TRAF3, TRAF3IP3, TRERF1, TRIB3, TRIM13, TRIM14, TRIM16,
TRIM22, TRIM27, TRIM65, TRIP13, TRIP6, TRMT13, TRMT5, TRMU, TRPM2, TRPV2, TRUB2, TSEN2, TSHZ3, TSLIG3C, TSPAN32, TSPOAP1, TSR1, TTC27, TTC7A, TTYH2, TUBA4A, TUBA8, TUBGCP4, TWNK, TXNDC15,
TYSND1, TYW2, UBA2, UBAP2L, UBE2J1, UBE2Z, UBIAD1, UBL4A, UBQLN4, UBTF, UBXN8, UCHL5, UCK2, UGCG, UIMC1, UNC13D, UNC93B1, UNG, UNK, UPF2, URB2, URI1, USF2, USP36, USP48,
UTP11, UTP18, UTP20, UTP25, UTP4, VAMP8, VAPA, VAV1, VAV2, VAV3, VDAC1, VEGFA, VENTX, VILL, VIT, VKORC1L1, VLDLR, VOPP1, VPS52, VPS54, VSIR, VTA1, WDFY1, WDR12, WDR3,
WDR35, WDR36, WDR4, WDR43, WDR46, WDR74, WDR77, WDR81, WIPF1, WNT10B, WT1, WWC1, XAF1, XBP1, XPO4, XPO5, XPO6, XPOT, XRCC5, XYLB, XYLT1, YARS1, ZBED3, ZBTB12, ZBTB16,
ZBTB2, ZBTB33, ZBTB38, ZBTB4, ZBTB47, ZBTB7B, ZC3H12D, ZC3H7B, ZDHHC9, ZEB2, ZFP36L2, ZFP64, ZFP91, ZFP92, ZHX2, ZMYM3, ZMYM4, ZMYND11, ZMYND8, ZNF114, ZNF121, ZNF133, ZNF146, ZNF202, ZNF217,
ZNF248, ZNF285, ZNF286A, ZNF32, ZNF335, ZNF337, ZNF37A, ZNF385A, ZNF395, ZNF438, ZNF485, ZNF512B, ZNF532, ZNF556, ZNF573, ZNF584, ZNF586, ZNF605, ZNF618, ZNF639, ZNF689, ZNF692, ZNF706, ZNF74, ZNF747,
ZNF749, ZNF783, ZNHIT6, ZNRF1, ZNRF2

Set: GSE103068 0 V 4 VOLASERTIB HUMAN
Study: GSE103068
